# YES1 knockdown 96h A549

Organism: Homo sapiens
Source: Enrichr library L1000 Kinase and GPCR Perturbations
Set type: genes differentially expressed after knockdown, knockout, mutation or overexpression of the named gene
Resource: https://clue.io/

Up-regulated or higher (300):
RIMS2, ZNF345, ZNF214, MATN1, ERN1, ADAM18, SSPN, CALCR, TLL1, URB1, CNTFR, BRSK2, EFNA2, DYM, TRAPPC13, TBC1D22B, TNS4, TXLNG, HCG4B, KCNJ14, ADGRL2, NDUFA8, SNAPC4, ZNF571, ZCCHC14,
IAPP, CPLANE2, CEP41, GNRH2, EXD3, B3GAT1, OR1E1, ITPKA, IFNA5, ST3GAL2, PPBPP2, EMX1, GRIN2A, PDZRN4, H2BC11, IL5RA, COQ9, TMEM35A, RAPGEF4, C1QTNF1, PARP11, HADHB, RBM6, GGT5, TBR1,
ZNF682, NOC2L, DTNA, NEUROD6, ST8SIA3, TREX2, CACNA1E, WNT2B, TAC3, CACNG3, KLHL4, HCG9, POLH, ASMTL-AS1, JCAD, HS3ST3B1, DRD3, LPL, GRM5, KCNB2, KLHL35, BPESC1, FFAR3, HS6ST1, JAK3,
KRT37, ATF3, MAPK4, PDE12, GCM1, TMPRSS6, DIO2, CLK3, GP5, B3GALT5, NPEPL1, PARP8, RCVRN, TMEM8B, FGFR2, NPR1, ANKRD36BP2, RPL35A, MCF2L-AS1, NPY4R, GPR63, HOXA2, RALYL, RIMS1, GABRR1,
ZBTB6, FBXO4, LOC100287387, CCDC144A, INHBC, TAF1, MAP3K13, CDX1, MRPL41, CACNA1G, GRIN2B, CHRM4, PSG9, ZNF471, TTC3, NKX2-5, ECE1, EGF, CDADC1, LATS1, GPR27, ANGPT2, BARX1, PDGFB, STX6,
ADAP2, S1PR5, ALOX12P2, TPRA1, POFUT2, RARS2, ZIM2, KCNK10, PCDHGA11, GHSR, OR7E19P, SLC10A2, SCRN3, ZNF550, TRIM23, SNN, SLCO1C1, BTN2A3P, PDE6B, SLC7A4, ZNF695, MAGEC3, NLRP3, MAGEB1, PPY2P,
SPG7, SPINT3, ACKR4, RAD50, RREB1, ACOX3, ZNF674, OR2F2, PCYT1B, IMPG1, HHLA1, OAZ1, CDKL3, LINC01587, ANKRA2, A4GNT, GTPBP1, BTC, AVPR2, KIF25-AS1, ZNF586, OR2F1, FOXL1, ADRA1D, SLAMF8,
TAF9B, CAMK1G, SP100, DLGAP1, LAMB4, DGCR6L, RARA, SNTG2, DMAC2L, CRTAC1, DNAJC28, CSNK1E, TTC22, ZKSCAN5, TLX3, RPS6KA6, MC3R, FXYD3, THAP9, FAM90A1, PRR15L, MAU2, KCNK13, PITPNM3, OR10H2,
RMC1, PLLP, TRMT44, EFNB1, ADCK2, DLGAP4, TAF1C, CLCA3P, RGS6, LUZP1, CHAT, KRT19P2, ZNF154, IRGQ, SPATA31F2P, FBXW10B, TEX15, SEMA6A, MUS81, PROP1, PIGZ, FOXD3, LGALS13, H2BC13, ZNF771,
HTR2C, PI4KA, TBC1D2B, SSBP2, GJA5, MEOX2, PCDH11Y, TP53I11, ZNF225, RAB33B, CDH9, RSRP1, RAB40A, PBOV1, OR7A10, RPS17, HOXA6, SLC39A2, IFNA2, PCDHB8, DTX3, NXN, ANGPTL8, CHRNB4, HAPLN2,
USP53, BIRC3, MAS1, C1orf35, LOC100130354, ZNF268, SOX18, ASPM, DEPDC5, SEMA3F, TBX1, KLHL28, ARHGAP6, MAPK8IP3, OTOF, AKAP13, IRAK3, GRID2, IMPG2, SPAM1, PCDH11X, TBCA, APC2, CHRNA4, DCAKD,
ATP8B3, B3GALT2, ADGRB1, OXCT2, TCEAL4, MAL, ZNF614, PAK3, CRKL, RBPJL, CRYBG2, PCSK2, CANX, TACR3, ZNF81, TLL2, TRIP11, AVPR1A, SNX13, SPINK4, KRT83, EDA, ZNF835, B4GALT1, LOC100130741

Down-regulated or lower (300):
ABCB9, ACAA2, ACIN1, ACTL7B, ADAM20, AFTPH, AGFG1, AKAP4, ANGEL2, ANKMY1, ANKRD26, ANXA4, ARAP1, ARFRP1, ARHGAP15, ARMC7, ARMC8, ARMCX5, ASMT, ATAD3A, ATP6V0A2, B4GALT7, BABAM2, BBS4, BCL7B,
BECN1, BIRC5, BORCS8, BRD7P3, BTBD2, BUB1, C11orf21, C12orf43, C13ORF41, CAAP1, CASC3, CASKIN2, CATSPERG, CCDC9, CCNB2, CDC23, CDC25B, CDKL2, CDKN2D, CENPA, CENPI, CENPN, CHCHD3, CHERP, CHMP1B,
CHMP6, CHRD, CLGN, CLTA, CLTB, COL18A1, COPS3, COTL1, CPA2, CPLX2, CPSF7, CSRP1, CUTC, CYB5A, CYLC1, CYP2A7P1, CYREN, DDC, DEAF1, DHODH, DHX57, DNAH2, DTYMK, DUX1, EEF1A1,
EFCAB11, EFCAB6, EIF3M, ELP3, EMID1, ENOX2, ENTPD2, ESRRB, ETV4, EZH2, FAIM2, FAM110D, FBXO21, FBXO7, FGFR1, FNDC8, FOXM1, FRG1, G6PD, GALK2, GANAB, GAPDH, GAPDHS, GATA1, GDAP2,
GMPPA, GNL3LP1, GPBP1L1, GPN1, GRB2, GTF2A1, GTF2A2, H2AX, H2AZ1, H3-4, HAX1, HDAC3, HIF1A, HIVEP3, HSPB1, HUNK, IGFALS, IKZF4, IL16, IL17RC, IL24, INPP5J, ITGA3, KCNC2, KCTD2,
KIF2A, KLHDC10, KLHDC4, KPNA2, KRT8, KRT81, KSR1, LAMA1, LDLR, LHPP, LOC399904, LRCH4, LRRC31, LSM5, LYN, LYZL6, MAN2B1, MAP2K2, MAP3K12, MCM10, MEAF6, MEST, METTL13, MLST8, MRM1,
MRPS7, MSL2, MYH6, NCAPG2, NDUFAF3, NDUFB1, NEBL, NME1, NME7, NOL11, NUDC, NUDT18, NUDT7, NUP155, NUP188, NUP85, OGG1, ORC5, OSGEPL1, PAK4, PANK4, PARD3, PARP12, PCBD1, PFN1,
PHB2, PHOX2A, PIGO, PIK3C3, PLD1, PLIN2, PLK4, PNLIP, POLR2C, POLR3F, POU6F1, PPAN, PPARA, PPIA, PPIC, PPIH, PRKAA1, PRKAG1, PRKAR2A, PRR3, PRRG2, PRRG4, PSMB6, PSMC3IP, PSME4,
PUS1, PYCR1, QPCTL, QRICH1, RAD54B, RAD54L2, RASSF8, RBMX2, RCC1, RCE1, RETREG3, RFC3, RMND5B, RNASEH2A, RPL15, RPL18, RPL23A, RPL30, RPL32, RPL39, RPL7A, RPLP0, RPLP1, RPN1, RPS10,
RPS12, RPS13, RPS15A, RPS18, RPS19, RPS23, RPS27, RPS29, RPS3A, RPS4X, RPSA, RRP15, SART3, SCAF11, SCML2, SENP3, SFT2D2, SH3BP1, SHBG, SIRPB1, SKIC2, SKIC8, SKP2, SLC19A2, SLC7A10,
SMARCD1, SP3, SPAG5, STAMBP, STUB1, STYXL1, SUZ12, TADA2A, TADA3, TBXAS1, TCP11L1, TGFBI, THADA, TIMELESS, TIMM9, TINF2, TJP1, TMCO1, TOLLIP, TOMM22, TOP3A, TPM2, TPT1, TRIB3, TRIM66,
TTLL4, TUBB6, TWF1, TXNL4B, TYW2, U2AF2, UCP3, UMPS, UNC5B, UTP18, UXT, VDAC3, VPS26C, WDCP, YARS2, YKT6, YY1AP1, ZFP64, ZGPAT, ZMYND10, ZNF174, ZNF35, ZNF384, ZNF484, ZSCAN32
